Organism: Homo sapiens
Source: Harmonizome dataset NIBR DRUG-seq U2OS MoA Box Gene Expression Profiles
Set type: drug perturbation
Association: gene-drug perturbation associations by differential expression of gene following drug perturbation
Measurement: gene expression by RNA-seq

Decreased expression (2):
SENP1, MAGED1

Gene set: BA-30-VU53_10uM
Dose=10uM (Novartis)
